# staurosporine

Organism: Homo sapiens
Source: DSigDB
Evidence: expression signature from Connectivity Map microarrays

Down in MCF7 cells (649):
PPM1B, ZCCHC10, NCOA3, ZBTB1, HNRNPA1, MRFAP1L1, RESF1, ARID5B, RPP38, CLK1, FGFR3, NPIPB3, PPM1D, APPBP2, SEC62, MRTFB, EHD1, YWHAZ, PNRC2, CA12, KLF4, GPR87, RIOX1, SLC35F6, NOC3L,
ATXN7L3B, MRGBP, TRAPPC10, WAPL, PICALM, DTWD1, MSH6, ANKRD27, TBCC, GINS1, PATZ1, GATA3, MSX2, VEZF1, ZNF165, MCL1, GPATCH2, MAT2A, ATAD2B, ATXN7, PDE4C, HMGXB4, FBXL14, RBM39, EIF4A1,
GOLPH3, ZNF24, PHF3, HSPA13, NRP1, THUMPD1, TFAP2C, SPEN, RBM7, TFAP2A, TRAF4, TULP3, KDM2A, INTS5, GUSBP9, INAVA, MED17, GABPB1, MIR1257, ASXL2, HEXIM1, SCAF8, MSANTD2, BRINP3, FBXO34,
STAM, TBCCD1, MEGF9, SEC24B, ZZZ3, YTHDF2, TENT5A, CD55, CENPA, NPIPB11, MIR1248, PALB2, RFWD3, MROH7-TTC4, RIF1, GABPB1-IT1, ID2, KMT5B, RBM15, NR2F2, AMIGO2, RBBP5, MTF2, E2F8, PCGF3,
SNORA81, MCM3AP-AS1, SIAH1, RNF103, UMPS, HERPUD1, CDYL, BHLHE40, LPCAT1, FEN1, PRR15L, ELF1, RUBCN, P2RY2, PTPN11, SMG8, E2F6, DKK1, PRKAR2A, RND3, CRKL, CBLL1, UGCG, DBT, CLDN4,
SYTL2, BRD2, EP300, KLHL9, PRUNE1, NXT1, THBS1, ACKR3, TMEM177, OTUD4, MGAT2, SLC30A1, PRRC2C, BTAF1, TGIF1, JADE2, NCOA6, DYRK1A, SYNJ1, KMT2A, NUP62, LOC613037, CLDND1, ID1, KATNA1,
TBC1D31, TSPYL4, NUP153, B4GALT5, TANK, INTS6, POGK, ADO, CEBPZ, ING3, SOX4, TRIB3, HJURP, KIAA0232, GIN1, SETX, GTF2E1, FBXO5, MOAP1, COIL, ELF2, MROH7, CYP1B1, CDCA4, RASGRP1,
SNORD2, UTP25, TNFRSF12A, SAP30, ARID4B, MID1IP1, EDRF1, NOAZFP, TNFRSF10B, MRPS30, TAF1D, PEX11B, YTHDF3, E2F3, MED13, LCMT2, JUND, HAUS3, CENPF, ZNF107, FJX1, TSC22D1, EIF4ENIF1, NKRF, CCDC59,
CCNE2, RNF113A, RNF111, TAF7, SACS, KDM3A, KANK1, CEBPB, ASF1A, MTERF3, TNS3, RNFT1, PTPMT1, DCLRE1C, TFRC, TRPS1, DNAJB9, SIRT1, TOB2, TMEM186, SLC25A44, PPRC1, BRIX1, CDR2, PLK4,
N4BP1, TRIM27, BAG3, ANKRD46, BAZ1A, GOLPH3L, ACBD3, KRIT1, NPIPB4, FEM1C, BRD8, NMD3, KLHDC10, THAP10, WEE1, FZD5, N4BP2L2, PCGF1, WAC, TEFM, WSB1, RBM12B, SMAD1, ZNF160, NOL11,
CAMSAP2, DTL, CEP350, MZT2B, TSEN2, TGS1, TBC1D3P1-DHX40P1, SNRK, RREB1, JMJD6, PMS1, ALKBH1, ZMIZ1, ZNF200, HMMR, BRCA2, HSPA1A, ZNHIT6, INTS12, ACSL3, FOXK2, UBE3A, LTN1, HMGCR, ZNF410,
MAP2K4, CHD8, TAF4, RRP1B, DYRK2, ZNF267, CFDP1, ICE1, CHD1, CHIC2, CNOT4, CTCF, DOLK, PELO, SETD5, FOXO3, AKAP11, NAT1, CCNF, ZC3H4, SLC19A2, GTF2B, GOSR1, PDCD6, MIR22HG,
HSD17B7, ZCCHC8, PUM2, INHBB, YTHDF1, PHF20, TMEM70, LOC441155, RANBP6, PPFIA1, LOC100653061, SERTAD2, BRWD1, REST, RPL37A, ZFP36L2, QTRT2, AMOTL2, TNFAIP8, PDS5B, TLK2, TRA2A, ZFAND5, TSPYL5, TCF7L2,
TTC4, SOS2, PUM1, YRDC, CROCCP2, AURKA, TBC1D12, SLC20A1, CREBZF, FUT9, VANGL1, ZNF652, CKAP2, ZNF611, TNKS2, SMURF2, MAML1, VPS37C, PHLDA1, NOL8, PNN, SNORA70, VAV3, RHOB, NOTCH2NLA,
ZBTB24, DNAAF2, CCND1, TOGARAM1, ZC3H13, MIS12, ZBTB11, SOX13, HNRNPD, MBD4, AKAP9, SQLE, RNF138, EEIG1, NCALD, H2AX, BAG5, KRCC1, DSTYK, XBP1, GPRC5A, TBX2, PCF11, NFE2L2, GAPVD1,
CCNT2, MPHOSPH10, LOC100505991, NDC80, B3GNT2, ISG20L2, NT5C1B-RDH14, RPP25, CDK17, RSRP1, KIF14, RSRC2, LRRC8B, BCL3, BANP, MRM3, MIR22, ARHGAP12, SNORA48, GEMIN4, STIL, TNFRSF1A, EIF5, TFB2M, PTRH2,
TM2D3, AMD1, RPL10, SNORA4, PGRMC2, CDK13, ASPM, SON, CNOT2, NIF3L1, SUCO, MAP4K3, PPP1R3D, FBXO28, BAMBI, NOP2, TGIF2, SESN1, MARCHF7, CREBBP, SNORA63, STRN3, WDR44, CHERP, KDM5B,
CNOT8, HSPA1B, RBM5, LOC729966, RAB9A, PLEKHF2, POM121C, TAF1A, GEMIN6, ZMYND8, KIN, ZFP64, RNF139, GATA2, LRCH3, CHST15, ARID1A, SEMA4C, IER5, B3GALNT1, PPP1R10, NRIP1, ALMS1, IER2, OSR2,
ZNF721, ZFP36L1, NUFIP1, POM121, BICD2, BTG1, NPIPB5, KNOP1, SRSF7, EFNA4, CKS2, FASTKD3, ZMYM2, IRS1, PLAGL2, ZBED5, PGF, TLE4, STX16, MORC3, PIGC, TOB1, MINPP1, ZCCHC14, HOXC6,
SART3, SPATA2L, TTK, PHLPP2, KIF2A, ZNF273, NACC2, TBPL1, EIF2AK3, MIOS, SEL1L2, BCL10, MEPCE, RAP2B, SNORD10, F2RL1, LDLR, THAP9-AS1, FADD, NOTCH1, ZNF12, RMI1, ZC3H7B, ZNF146, TASOR2,
SRSF11, CCNG2, FBXL5, TUBD1, IRX5, ANKRD17, CSTF1, SLC16A6, EED, ZNF443, INSIG1, CENPI, MCM9, AKAP1, DBF4, NGDN, CDKN1A, RBM48, LIPT1, SLC38A2, RDH14, NPY1R, IST1, POGZ, EIF4A2,
PANX1, KIF23, JMJD1C, RBM14, EFNB2, CEP76, WWP1, ARF6, AHR, BLCAP, ZNF430, FEM1B, NCK1, FNBP1L, POLQ, METTL18, LEMD3, SLC5A3, HEATR6, PIK3R3, KAT6B, BMPR1A, PLEKHA5, KLHL20, PXN,
CLK4, NFIL3, MTMR3, ADNP, CLP1, PLK2, ANKHD1-EIF4EBP3, HES1, FRAT2, TRIM32, STC2, FOXO3B, PURA, ARHGAP29, SLC11A2, DCLRE1B, PCBP2, ATP1B1, RBBP6, ANKHD1, PFKFB3, GPR37, CREB1, SCYL3, IFRD1,
FBXO11, TBK1, ZNF665, RIOK2, AIRIM, UTP3, ZCCHC2, UBQLN2, TMF1, KANSL2, KIF18A, MYB, MSL2, CASP8AP2, CENPE, ANKRD12, SLC35E1, PSRC1, BTBD3, RBM25, CITED2, CDCA8, LGR4, PPP4R3A, ZBTB10,
TBC1D9, LARP4, DNAJB1, NRBF2, IMP3, TBC1D30, PIK3R1, PANK3, TAF5, LRIF1, WDR37, CLDN9, UBE2S, SLC25A17, SNORA67, TYW2, KBTBD4, HAUS2, DDIT4, SPRED2, RYBP, WDR47, CDC6, RSBN1, FAM53C,
PRPF38B, CHSY1, ZNF84, TMEM185B, MARCHF6, DDX28, TTF1, RSF1, ZC3H11A, ZNF217, TRIB1, HILPDA, TSC22D2, PRP4K, SLC61A1, REV1, MAPK6, HSF2, MAPKAPK5-AS1, GUSBP3, CBLB, PLK1, ADCY9, POP7

Up in MCF7 cells (84):
- AKIP1 (A-kinase interacting protein 1)
- ANP32A (acidic nuclear phosphoprotein 32 family member A)
- AP1S1 (adaptor related protein complex 1 subunit sigma 1)
- APP (amyloid beta precursor protein)
- AQP3 (aquaporin 3 (Gill blood group))
- ATP2B1 (ATPase plasma membrane Ca2+ transporting 1)
- ATXN1 (ataxin 1)
- BAG1 (BAG cochaperone 1)
- BMERB1 (bMERB domain containing 1)
- C8orf44-SGK3 (C8orf44-SGK3 readthrough)
- CCN1 (cellular communication network factor 1)
- CCN2 (cellular communication network factor 2)
- CCNG2 (cyclin G2)
- CGA (glycoprotein hormones, alpha polypeptide)
- CHMP1B (charged multivesicular body protein 1B)
- CHMP5 (charged multivesicular body protein 5)
- CLIC4 (CLIC family member 4)
- COL1A1 (collagen type I alpha 1 chain)
- DAZAP1 (DAZ associated protein 1)
- DDIT4 (DNA damage inducible transcript 4)
- DUSP1 (dual specificity phosphatase 1)
- ECPAS (Ecm29 proteasome adaptor and scaffold)
- EPPK1 (epiplakin 1)
- ETS2 (ETS proto-oncogene 2, transcription factor)
- FERMT2 (FERM domain containing kindlin 2)
- FOSL2 (FOS like 2, AP-1 transcription factor subunit)
- GMDS (GDP-mannose 4,6-dehydratase)
- GREB1 (growth regulating estrogen receptor binding 1)
- HMGN4 (high mobility group nucleosomal binding domain 4)
- ID3 (inhibitor of DNA binding 3)
- IER3 (immediate early response 3)
- IER5 (immediate early response 5)
- IRS2 (insulin receptor substrate 2)
- ISG15 (ISG15 ubiquitin like modifier)
- JUP (junction plakoglobin)
- KDM3A (lysine demethylase 3A)
- KRT17 (keratin 17)
- KTN1 (kinectin 1)
- LITAF (lipopolysaccharide induced TNF factor)
- LRIG1 (leucine rich repeats and immunoglobulin like domains 1)
- MACROH2A1 (macroH2A.1 histone)
- MIR4680 (microRNA 4680)
- MIR612 (microRNA 612)
- MPZL2 (myelin protein zero like 2)
- MSMO1 (methylsterol monooxygenase 1)
- NAV2 (neuron navigator 2)
- NEAT1 (nuclear paraspeckle assembly transcript 1)
- NFKBIA (NFKB inhibitor alpha)
- NPM3 (nucleophosmin/nucleoplasmin 3)
- NR4A2 (nuclear receptor subfamily 4 group A member 2)
- NUAK2 (NUAK family kinase 2)
- PALLD (palladin, cytoskeletal associated protein)
- PAWR (pro-apoptotic WT1 regulator)
- PCP4 (Purkinje cell protein 4)
- PDCD4 (programmed cell death 4)
- PDLIM5 (PDZ and LIM domain 5)
- PDLIM7 (PDZ and LIM domain 7)
- PHLDA1 (pleckstrin homology like domain family A member 1)
- PPP1R12A (protein phosphatase 1 regulatory subunit 12A)
- PTP4A1 (protein tyrosine phosphatase 4A1)
- PTPRO (protein tyrosine phosphatase receptor type O)
- RAB5C (RAB5C, member RAS oncogene family)
- RET (ret proto-oncogene)
- S100P (S100 calcium binding protein P)
- SDHC (succinate dehydrogenase complex subunit C)
- SEMA3B (semaphorin 3B)
- SGK3 (serum/glucocorticoid regulated kinase family member 3)
- SH3BP5 (SH3 domain binding protein 5)
- SIK1 (salt inducible kinase 1)
- TACC2 (transforming acidic coiled-coil containing protein 2)
- TAF15 (TATA-box binding protein associated factor 15)
- TENT5A (terminal nucleotidyltransferase 5A)
- TFB2M (transcription factor B2, mitochondrial)
- TIMP3 (TIMP metallopeptidase inhibitor 3)
- TM2D1 (TM2 domain containing 1)
- TMEM120B (transmembrane protein 120B)
- TNFAIP3 (TNF alpha induced protein 3)
- TSC22D3 (TSC22 domain family member 3)
- TTK (TTK protein kinase)
- TUFT1 (tuftelin 1)
- UBAP2 (ubiquitin associated protein 2)
- USP48 (ubiquitin specific peptidase 48)
- VCL (vinculin)
- ZNF91 (zinc finger protein 91)

Down in SKMEL5 cells (8):
- NUDT4B (nudix hydrolase 4B)
- CXCL1 (C-X-C motif chemokine ligand 1)
- KCNN2 (potassium calcium-activated channel subfamily N member 2)
- DUSP6 (dual specificity phosphatase 6)
- DACT1 (dishevelled binding antagonist of beta catenin 1)
- NUDT4 (nudix hydrolase 4)
- DLC1 (DLC1 Rho GTPase activating protein)
- TBX2 (T-box transcription factor 2)

Up in SKMEL5 cells (3):
- KLF4 (KLF transcription factor 4)
- SMARCA1 (SNF2 related chromatin remodeling ATPase 1)
- NR4A2 (nuclear receptor subfamily 4 group A member 2)
